Organism: Rattus norvegicus
Source: Enrichr library DrugMatrix
Set type: genes differentially expressed in rat or human cells and tissues after a compound
Resource: https://ntp.niehs.nih.gov/drugmatrix/

Up-regulated or higher (298):
Pts, Foxm1, Isca2, Nkg7, Prph, Odc1, Tmem41a, Arhgap8, Abtb2, Pycard, Ccng1, Amacr, Alpk3, Arid2, Cd74, Lgals3bp, Scn4a, Pitpnm1, Eif3g, Anpep, Prpsap2, Thpol1, Rpl21, Inpp5f, Tnpo3,
Cabp7, Padi3, Nrbp1, Adra2b, Sparc, Smad5, Bach1, Dhrs1, Prf1, Slc6a11, Gatad2b, Chst10, Crmp1, Srm, C1qa, Erp29, Nlgn2, Lsp1, Cxhxorf38, Asic3, Grm7, Isyna1, Deaf1, Gss, Rabl6,
Orm1, Dusp2, Exoc3l4, Gpnmb, Haao, ARD1, Trnt1, Pcyt1a, Ptprn2, Vom2r40, Serpini2, Atp7b, Capn9, Col5a3, Tnfsf12, Rhoc, Hemgn, Mmp2, Myo9a, Dpf1, Gphn, Khk, Hmga2, Ncoa3, Tmem86a,
Sars1, Rpl35a, Polr2i, Ltb4r, Gda, Lrba, Prelid1, Sumo3, Suox, Iqgap3, Sert1, Ybx1, Sdhb, Eef1b2, Zranb3, Ptpn7, Ercc3, Slk, Ibsp, Folr1, Il2rb, Gsta2, Vps29, Or7a38e, Adra1d,
Maml3, Hmox1, P2rx2, Nipsnap1, Rpl6, Akr1a1, Fkbp1a, Alox5ap, S100b, Apoa2, Snrpa, Pnck, Pkd2, Baat, Dapk1, Efnb3, Apobec1, Rpl29, Adora1, Plat, Numb, RT1-Da, Ptafr, Chrna1, Pip5k1c,
Pcmtd2, Grik5, Hrk, Kmt2b, Slc14a2, Rapsn, Isg20l1, Id3, Dao, Samm50, Slpi, Tnf, Adam10, Pabir1, Cotl1, Nedd4, Anapc15, Ly6g6c, Rpl39, S100a9, Ppp4r3a, Pglyrp1, Stmp1, Coa5, Kcna2,
Stx1b, Banf1, Tat, Unc119, Prdx1, P2rx7, Adora3, Tmem176a, Ca3, Psmc4, Fermt3, Acta2, Hpn, Psme1, Alox15, Mrps5, Gfra3, Cc2d1b, Apoa1, Papss1, Lamtor1, Cyp1b1, Gldc, Usp2, Farsb,
Pecr, Eif4g2, Vipr1, Atp1a3, Laptm5, Mov10, Ccr5, Faap24, Slc6a18, Zfp787, Gdf15, Popdc2, Kcnj5, Setd1a, Ccl6, Puf60, Psmd3, Mgat3, Vamp2, Rrp7a, Abhd14b, Adra1b, Akap4, Gna15, Atp6v1c1,
Clybl, Ddx1, C1qc, Pcsk7, Dohh, Ppm1f, Otud3, Ypel3, Neu2, Fhl2, Tp53, Hal, Tuba1b, Pklr, Pfkl, Plekhf1, Inhbe, Glod5, Dusp14, Cndp1, Vcam1, Cd320, Lrrc41, Slc14a1, Smco4,
Mpp1, Rdh5, Mgst1, Grpr, Ucp2, Nptxr, Emc6, Pth2r, Mcpt1, Mmgt2, Pgap6, Psmb10, RT1-DMb, Aif1, Rit2, Polr2c, Sms, Fcna, Tacr1, Rps5, Aven, Pld2, Mecp2, Ghdc, Katnbl1,
Capn15, Nr0b1, Musk, Slc7a7, Foxa3, Mag, Pianp, Mbd3, Creg1, Pcna, Limd2, Mif, Jun, Kti12, Map2k5, Muc17, Rgr, Rpl10a, Gorasp1, Mgat1, Leng9, Serpina3m, Pom121, Tpsb2, Cish,
Ppp1ca, Ndufb8, Pnp, Gpx3, Rps17, Aanat, Bsg, C1qb, Ywhag, Rai14, Cyp2c22, Micu2, Gpha2, Copb2, Fabp4, Cox14, Cavin3, Lrg1, Dnase1l3, Ppp1r18, Lage3, Vps51, Trpv2

Down-regulated or lower (302):
Abcb10, Abtb1, Afg3l2, Auh, Akap17a, Akt1, Akt2, Alad, Alas2, Als2cl, Ankrd10, Ankrd13c, Anp32e, Anxa1, Ap1s2, Ap2m1, Arhgap11a, Arhgdib, Arl5c, Arl6ip5, Atosb, Atp2b1, Atp5f1a, Atp5f1c, Atp5mc3,
Atp6ap2, B3GNT1, Bcas2, Bnip3l, Bpgm, Bst1, C17h6orf62-ps1, Ca2, Calm2, Calm3, Ccdc47, Ccna2, Ccni, Cd36, Cd37, Cdc25b, Cdc50a, Cdca4, Cdk1, Cdkn2c, Cdv3l1, Ceacam1, Cenpt, Cept1, Cert1,
Cfl1, Cggbp1, Chchd3, Churc1, Cic, Cks2, Clk3, Cltc, Cmpk1, Cnot10, Cnot8, Cnp, Cnppd1, Cops4, Copz1, Cox5a, Cox7b, Cpeb4, Cr1l, Ctbp1, Cxxc5, Ddx54, Dek, Dennd5a, Derl1,
Dhrs11, Diaph1, Dnajc9, Dnmt1, Dot1l, Dstn, Dus1l, Eif5, Emb, Emc10, Eri1, Fbxo11, Fbxo7, Fcnb, Fech, Fem1b, Fgl2, Fhl1, Flna, Fmnl3, Furin, Gclm, Glcci1, Glul, Gmfg,
Gpcpd1, Gripap1, Gusb, H2ax, H2az2, Haus4, Hectd1, HIAT1, Hipk1, Hmbs, Hmgb1, Hmgb2, Hmgn1, Hmgn3, Hnrnpk, Hnrnpm, Hopx, Hp, Hp1bp3, Hspa5, Hspa8, Ifrd2, Igfbp5, Ilk, Incenp,
Itm2c, Itpa, Jchain, Kel, Lcn2, Ldha, Ldhal1, Lig1, Lig4, LOC120102456, LOC366772, LOC685548, Lsm14a, Lsm5, Lyl1, Lyz2, Macroh2a1, Marchf6, Memo1, Mier1, Mki67, Mknk1, Mkrn1, Mmp14, Mrfap1,
Mrpl18, Msl1, Msl2, Mta2, Mthfd2, Mxd4, Myh9, Ncapd2, Ndel1, Ndufa5, Nedd4l, Nfe2, Cbfb, Nop53, Npm1, Npy, Numa1, Nup210, Nxt1, Ostf1, Pacc1, Pan3, Pcbp1, Pgam1, Pgk1,
Plac8, Polr2g, Ppp1cb, Prc1, Prdx2, Prg2, Prr13, Ptpn11, Ptpn6, Pum2, Rab24, Rab6a, Racgap1, Rack1, Ranbp9, Rb1, Rbbp7, Rbm10, Rbm39, Rbm8a, Rere, Resf1, Rfc3, RGD1561181, RGD1564906,
Rmi1, Rnasel, Rnaset2, Rpia, Rpl10, Rpl12, Rpl23, Rpl32, Rps10, Rps11, Rps15, Rps19, Rps20, Rps3a, Rps6, Rps8, Rpsa, Rsad2, S100a4, Sdcbp, Sec11a, Selenof, Selenow, Serbp1, Serf2,
Sf3b2, Sh3bgrl3, Skap2, Slc16a1, Slc30a9, Sltm, Smarcc1, Snrnp27, Snrpb, Snrpel1, Snw1, Snx3, Son, Spop, Sptbn1, Srgn, Srsf5, Stk10, Stmn1, Stradb, Stt3b, Sub1, Syvn1, Tagln2, Taldo1,
Tardbp, Tbce, Tcp1, Tcp11l2, Tfrc, Tln1, Tmcc2, Tmed2, Tmed7, Tmed9, Tmem14c, Tmem50a, Tnfsf13, Top1, Topbp1, Tpm4, Tpt1, Tram1, Trappc13, Tsc22d4, Tspan3, Ttyh3, Tubb4b, Tubb5, Txn1,
Txnip, Tyrobp, Uba2, Ube2b, Ube2j2, Ubl3, Uhrf2, Unc93b1, Uqcrh, Urod, Use1, Usp32, Usp33, Vdac2, Vdac3, Vim, Wbp2, Wdr1, Wdr13, Xpo1, Xpo7, Ybx3, Ypel4, Ywhah, Zfand6,
Zfc3h1, Zfp36l2

Gene set: Carmustine-16 mg/kg in Corn Oil-Rat-Bone marrow-1d
